# LJP006 LNCAP 3H-celastrol-10

Organism: Homo sapiens
Source: Enrichr library LINCS L1000 Chem Pert
Set type: genes differentially expressed after treatment with a drug or compound
Resource: https://clue.io/

Up-regulated or higher (30):
CDC42, CES1, COL9A3, COXFA4L2, DACH1, DKK3, EIF5A, EPN2, FGFR3, GGT1, GRB14, GRIA2, GSTT1, HBB, IGFBP6, LGALS3, NDRG1, NR1H2, NR2F1, PAK1, PDZD2, S100A10, SCGB1A1, SOX17, SPAG4,
SRPX, TGFBR2, TKT, TMOD1, VWF

Down-regulated or lower (36):
- ADAM10 (ADAM metallopeptidase domain 10)
- AMIGO2 (adhesion molecule with Ig like domain 2)
- BIRC3 (baculoviral IAP repeat containing 3)
- CCNG2 (cyclin G2)
- CD24 (CD24 molecule)
- CD83 (CD83 molecule)
- CEACAM6 (CEA cell adhesion molecule 6)
- CPNE3 (copine 3)
- CREM (cAMP responsive element modulator)
- CXCL13 (C-X-C motif chemokine ligand 13)
- DKFZP586I1420 (uncharacterized protein DKFZp586I1420)
- DSP (desmoplakin)
- ENPP1 (ectonucleotide pyrophosphatase/phosphodiesterase 1)
- GOLGA4 (golgin A4)
- HMGCS1 (3-hydroxy-3-methylglutaryl-CoA synthase 1)
- IER5 (immediate early response 5)
- JADE2 (jade family PHD finger 2)
- KLF10 (KLF transcription factor 10)
- LDLR (low density lipoprotein receptor)
- LPP (LIM domain containing preferred translocation partner in lipoma)
- NF1 (neurofibromin 1)
- NR4A3 (nuclear receptor subfamily 4 group A member 3)
- NRIP1 (nuclear receptor interacting protein 1)
- PANK3 (pantothenate kinase 3)
- PEG10 (paternally expressed 10)
- PROM1 (prominin 1)
- PTGS2 (prostaglandin-endoperoxide synthase 2)
- RANBP2 (RAN binding protein 2)
- RPA3 (replication protein A3)
- SAT1 (spermidine/spermine N1-acetyltransferase 1)
- SIK1 (salt inducible kinase 1)
- SLC39A6 (solute carrier family 39 member 6)
- THBS1 (thrombospondin 1)
- UGCG (UDP-glucose ceramide glucosyltransferase)
- XIST (X inactive specific transcript)
- ZC3HAV1 (zinc finger CCCH-type containing, antiviral 1)
